Gene set: LJP009 MCF7 24H-serdemetan-10
Species: Homo sapiens
Database: Enrichr library LINCS L1000 Chem Pert
Set type: genes differentially expressed after treatment with a drug or compound
Resource: https://clue.io/

Up-regulated or higher (85):
SFN PHLDA1 DDIT4 DKK1 CRISPLD2 TBC1D9 TIMP1 SQSTM1 MMP7 S100P KLF4 PPL QPCT VCAN TRIM22 H1-0 CCDC92 SMAD3 CDKN1A CHGB POSTN RAP1GAP VAT1 SOX4 AQP3
PDZK1IP1 GDF15 TIMP2 HMGCS1 SVIL RRAGD DSP CDC42EP3 NRIP1 DSC2 TXNIP ECM1 TPP1 MCL1 WIPI1 SERPINB1 ALDH1A3 ALDH1A1 TRIM2 RAB32 F13A1 SMARCD2 THBS1 FOSL1 DUSP4
BLNK SERPINE2 PGD DUSP1 RUBCNL MT2A KCNJ16 ADGRG6 F2RL1 KRT23 HLA-B SQLE PRR7 BEX1 AHR KRT6B FHL2 PCSK1N TFPI SLC47A1 CSTA OSBPL10 TM4SF1 TACSTD2 OPTN
PHLDA2 MEIS1 ST6GALNAC2 NFKBIA RNF130 SCCPDH PHGDH SLC38A2 ABCC5 RHOV

Down-regulated or lower (62):
- SELENOW (selenoprotein W)
- EPHA3 (EPH receptor A3)
- UBL5 (ubiquitin like 5)
- CFH (complement factor H)
- CLU (clusterin)
- PLS3 (plastin 3)
- LSM7 (LSM7 homolog, U6 small nuclear RNA and mRNA degradation associated)
- PIN1 (peptidylprolyl cis/trans isomerase, NIMA-interacting 1)
- ANAPC15 (anaphase promoting complex subunit 15)
- MCM5 (minichromosome maintenance complex component 5)
- PODXL (podocalyxin like)
- NUP88 (nucleoporin 88)
- CHI3L1 (chitinase 3 like 1)
- SKP1 (S-phase kinase associated protein 1)
- SCRG1 (stimulator of chondrogenesis 1)
- SLC4A4 (solute carrier family 4 member 4)
- GINS2 (GINS complex subunit 2)
- PXMP2 (peroxisomal membrane protein 2)
- C3 (complement C3)
- PMM2 (phosphomannomutase 2)
- LRRC40 (leucine rich repeat containing 40)
- H1-2 (H1.2 linker histone, cluster member)
- SLC33A1 (solute carrier family 33 member 1)
- CCNE2 (cyclin E2)
- PTHLH (parathyroid hormone like hormone)
- RGS3 (regulator of G protein signaling 3)
- CA12 (carbonic anhydrase 12)
- CADM1 (cell adhesion molecule 1)
- DLK1 (delta like non-canonical Notch ligand 1)
- MAPKAPK5 (MAPK activated protein kinase 5)
- CSRP2 (cysteine and glycine rich protein 2)
- TMEM47 (transmembrane protein 47)
- ITM2A (integral membrane protein 2A)
- F3 (coagulation factor III, tissue factor)
- SLC75A1 (solute carrier family 75 member 1)
- ID3 (inhibitor of DNA binding 3)
- ARPP19 (cAMP regulated phosphoprotein 19)
- PLEKHJ1 (pleckstrin homology domain containing J1)
- TIMP3 (TIMP metallopeptidase inhibitor 3)
- CP (ceruloplasmin)
- MATN2 (matrilin 2)
- RAPGEF5 (Rap guanine nucleotide exchange factor 5)
- EIF1AX (eukaryotic translation initiation factor 1A X-linked)
- POLR2K (RNA polymerase II, I and III subunit K)
- ISOC1 (isochorismatase domain containing 1)
- PDLIM1 (PDZ and LIM domain 1)
- TOX3 (TOX high mobility group box family member 3)
- AUTS2 (activator of transcription and developmental regulator AUTS2)
- GRWD1 (glutamate rich WD repeat containing 1)
- GHR (growth hormone receptor)
- SDC2 (syndecan 2)
- YWHAE (tyrosine 3-monooxygenase/tryptophan 5-monooxygenase activation protein epsilon)
- RAI14 (retinoic acid induced 14)
- HINT1 (histidine triad nucleotide binding protein 1)
- TMSB15A (thymosin beta 15A)
- CCNB2 (cyclin B2)
- PLK1 (polo like kinase 1)
- VGLL4 (vestigial like family member 4)
- CA2 (carbonic anhydrase 2)
- CALR (calreticulin)
- GLUL (glutamate-ammonia ligase)
- CHI3L2 (chitinase 3 like 2)
